# CRCGN010_HEPG2_24H:P06

Organism: Homo sapiens
Source: Harmonizome dataset Carcinogenome Chemical Perturbation Carcinogenicity Signatures
Set type: small molecule perturbation
Association: gene-small molecule perturbation associations by differential expression of gene following small molecule perturbation
Measurement: gene expression by L1000 assay

oxymetholone 1.26 um perturbation at 24 h in HEPG2 (Carcinogenome)

Increased expression (19):
- RPL39L (ribosomal protein L39 like)
- CHMP6 (charged multivesicular body protein 6)
- GPER1 (G protein-coupled estrogen receptor 1)
- IKBKE (inhibitor of nuclear factor kappa B kinase subunit epsilon)
- CXCR4 (C-X-C motif chemokine receptor 4)
- MAP7 (microtubule associated protein 7)
- LCN2 (lipocalin 2)
- CIAO3 (cytosolic iron-sulfur assembly component 3)
- KCNK1 (potassium two pore domain channel subfamily K member 1)
- PPARG (peroxisome proliferator activated receptor gamma)
- ZNF589 (zinc finger protein 589)
- CASP2 (caspase 2)
- MYLK (myosin light chain kinase)
- GPATCH8 (G-patch domain containing 8)
- MRAS (muscle RAS oncogene homolog)
- E2F2 (E2F transcription factor 2)
- PLSCR3 (phospholipid scramblase 3)
- NPDC1 (neural proliferation, differentiation and control 1)
- C2CD2 (C2 calcium dependent domain containing 2)

Decreased expression (20):
ZNF586 LDHD ST6GALNAC2 CCNB2 HSD17B11 TRIB3 FGFR4 TLR4 CDC20 ZMIZ1 OXA1L CAB39 KDM3A RPS5 ZNF134 IARS2 HERPUD1 MAP4K4 SNX11 NT5DC2
